# Dcx KO mouse GSE35366 sample 1610

Organism: Mus musculus
Source: Enrichr library Gene Perturbations from GEO
Set type: genes differentially expressed after knockdown, knockout, mutation or overexpression of the named gene
Resource: http://www.ncbi.nlm.nih.gov/geo/

Up-regulated or higher (246):
0710001D07Rik, 1500004A13Rik, 1700010I14Rik, 1700023H06Rik, 2610005L07Rik, 2610034E01Rik, 2900011G08Rik, 2900057H02Rik, 2900097C17RIK, 3010003L21Rik, 3100003M19Rik, 5830458C19Rik, 6820431F20Rik, 9030612E09Rik, 9230114K14Rik, Abcd2, Abcg5, Acaa1b, Actl6b, Adat2, Adcyap1, Adtrp, AI429214, Aif1, Airim,
Alas2, Apex2, Aph1c, Aqr, As3mt, AU019157, B9d1, Bambi, Bbs10, Bbs12, Bcat2, Bmp7, Brcc3, C1qa, C630043F03Rik, Ca2, Calcr, Cartpt, Casp8, Ccdc25, Cckar, Ccl28, Ccs, Cd14, Cd38,
Cd99, Cdk5rap1, Cdpf1, Cep135, Cep15, Cfap144, Cfap184, Chrna3, Chst8, Clec1b, Cnpy1, Coch, Colec12, Crabp2, Cradd, Crb1, Ctse, D3Ertd751e, D930003E18Rik, D930028M14Rik, Dbx1, Ddc, Ddx3y, Depdc1b, Depdc7,
Dmrta1, Dmrtb1, Dnaaf10, Ebf2, Efcab7, Eif2s3y, En1, En2, Fam110a, Fam199x, Fbxl12os, Fezf1, Fgf15, Fmo1, Foxa1, Foxa2, Frrs1l, Frzb, Fstl5, Gata3, Gbx2, Gfra1, Gimap1, Glo1, Gm19980,
Gm5089, Gpr50, Gpx3, Gulp1, H2-D1, H2-K1, H2-L, H3c14, H3c15, H3c4, Has2, Haspin, Hba-x, Hbb-bh1, Hbb-y, Hebp1, Heph, Higd1c, Hoxb8, Hoxb9, Hsd17b8, Hspb6, Ifi27l2a, Ift27, Irx2,
Irx3, Irx5, Jag1, Kcnn1, Kctd12b, Kdm5d, Klhl1, Klhl35, Lactb2, Lef1, Lhx1, Lhx1os, Lhx5, Lin7a, Lix1, LOC100505027, Lsm11, Lum, Mab21l1, Mab21l2, Ebf3, Mbnl3, Mctp2, Mettl8, Mlana,
Mmachc, Mreg, Mrm2, Myg1, Myo7a, Nek3, Neurog1, Nhlh1, Nkx2-2, Nlrx1, Nrros, Nsg2, Nxpe4, Oard1, Oip5, Olig3, Otor, Otub1, Otx2, P2ry12, P4ha1, Pax3, Pax7, Pclaf, Pcp4l1,
Pdgfrl, Pecam1, Pgbd1, Pgm5, Pitx2, Pla2g4e, Pmch, Pnoc, Polr1b, Pou3f4, Pou4f1, Pou4f2, Ppp1r10, Prorsd1, Prph, Rabl2, Rad51c, Raet1a, Rbm45, Rcn2, Rhbdd1, Rps4l, Rps6, Rrp36, Rspo1,
S100pbp, Sdf2l1, Sfxn4, Spp1, Shox2, Slc6a20a, Snapc1, Sncg, Sox14, Sox2ot, Sstr1, St18, Stab2, Stat4, Sult3a1, Syt13, Tal1, Tal2, Tcf7l2, Tent5c, Tfap2b, Tfap2d, Tfrc, Th, Thap6,
Thg1l, Thnsl1, Tlcd2, Tmem267, Tmsb15l, Tmx4, Lcp1, Tppp3, Trf, Txnip, Uncx, Uqcr10, Uty, Vav3, Vxn, Zfp146, Zfp324, Zfp33b, Zfp438, Zfp773, Zswim7

Down-regulated or lower (353):
8030445P17Rik 2010109K09Rik Sla B830032F12 S100a16 Schip1 Dcx 5830469G19Rik AI835735 L3hypdh 2900012M01Rik 4933439C10Rik B230214O09Rik C79468 6330415B21Rik 6430537I21Rik LOC100503966 Lztfl1 Snhg6 Guf1 LOC100503186 5930433N17Rik 2900084O13Rik D2Ertd173e Amy1
Gm5879 B3galt1 1500015A07Rik Gas5 9530029O12Rik Spag1 D5Wsu152e Lsm8 D10Ertd761e Setd3 Slc25a31 Trim67 D9Ertd306e Igip 6720427H10Rik Gm19313 Dxz4 5730416O20RIK Cep83os A330068G13Rik LOC553096 Malat1 A430061O12Rik C130051F05Rik AU019559
Ctsf Cacna1c Dynlt1a Riok3 GM19858 C130068B02Rik Zfp949 Ywhaz Chka Sema4g 2900011L18Rik 1500032P08Rik Cenpk Pla2g4b Gm15527 AI503316 LOC552908 Zfp994 A930024E05Rik Phf20l1 D030002E05Rik Gm5148 Mir100hg A930011G23Rik Vps52
Slc9a5 Rab26os Qser1 C230014O12Rik Tbr1 5230400M03Rik A430081F14RIK Scg5 Cnih3 Saraf 6720407P12Rik Hoxb5 9530057J20Rik LOC552902 E030016H06Rik C130081A10Rik G730007D18Rik Inha C030034I22Rik 2810002D19Rik 2610319H10Rik Il20 Siral2 B230117O15Rik 2810049E08Rik
Nav1 Snord47 C78692 Pkn1 6720462K09Rik C230037E05RIK D130009B15Rik Nrp1 9030419F21Rik D330013E07Rik Mir124a-1hg 2010315B03Rik 6720477C19Rik Satb2 Ankrd29 2600002B07Rik Tmem181c-ps A230058F20Rik H2-T24 D130023J23RIK A830010M09Rik 6430709C05Rik Mir1931 D5Ertd255e P2ry14
D3Ertd34e H2bc21 Riiad1 9430012M22Rik Ddn 1200016E24RIK 9930031P18Rik A930004J17Rik GM20120 2610028L16Rik Lrrc73 LOC548102 Arfgef3 Rmst Pisd 5430440L12Rik Ncapd2 AW046287 A230103L15Rik Esco1 LOC553089 6430500C12Rik B830007D08Rik Cdh7 BB070754
Xlr4c Tsc22d1 Ankrd16 Xlr3b E330024J20Rik C80068 4832406H04Rik A930035E12RIK Tmem181a AA407175 4633401B06Rik Gm15663 9330177L23RIK Timm9 Hoxa5 Ecrg4 Gm2192 6720422M22Rik Tusc1 Tfap2e A330076H08Rik 4833412C15Rik E030024N20Rik Neb Meis2
Gm7072 Dync1i1 5330431K02Rik Gm14399 Foxg1 Robo2 Shank3 Islr2 9530059O14Rik 1200015M12Rik Gm20274 C430003N24Rik 4833414E09Rik 9930017N22Rik B130040O20Rik Tnik Shisa4 Gm2590 A430103D13Rik Gucy1a1 Pagr1a Zfp1006 Sh3tc2 A730059M13Rik Tsks
Crlf2 Batf2 6430706D22Rik H2-T11-ps Ddr2 4432414F05Rik 2900022M07Rik Gm3893 Sprn D11Ertd80e 9130024F11Rik AA388235 Snhg26 2610202C22Rik Rnf130 D5Ertd798e Dlx2 4732423E21Rik Dlx6os2 9630019E01Rik A730073F16RIK 2610007B07Rik Zcchc7 D2Ertd93e A430102J17Rik
Ovgp1 Mtmr7 Defb11 Tnc B830008J18RIK 3110045C21Rik 9630010G10Rik 6430597G12RIK Zc3h4 Gm11266 9230108I15Rik 4930535I16Rik Jph4 LOC552904 2900064B18Rik Hivep2 Gm9900 5830411K21RIK D2Ertd612e Ndel1 Timmdc1 Ddx4 Trim13 Ccn3 D10Bwg1070e
Gria2 D130051D11Rik F630007L15Rik A930013F10Rik AA415038 Srrm4os Capn6 Celsr1 Pcdhb9 2810416A17Rik Pisd-ps3 Erdr1x Gm13238 LOC552906 Clec10a Ptgds LOC100505088 Pnpla3 Slc6a1 Atoh7 Vwf Zbtb20 AW555355 GM20034 D530037H12Rik
Arhgap33 C230085N15Rik Gm4354 LOC100503244 Pisd-ps1 3110080E11Rik Prex1 Pcdhgc4 Gm10796 2810043O03Rik 9430081I23Rik Rian AI646383 Cpne4 Plekhg4 9130022E09 Kbtbd11 Ccdc88a 4833441D16Rik Snord89 Sertad4b Misp Impact Mpped1 Dlx1
5730409N24Rik Tmem181b-ps Ndufv1 5330403D14Rik Bcl11b 2310050P20Rik C77673 D15Wsu126e FUT10 Gm3892 Igsf3 Xist 8430437O03Rik Zfta AI605517 Celsr3 A130088B03Rik DXErtd242e LOC100503146 D130062J21Rik AI506816 Snhg11 Cdh15 Rgs5 Tmem260
5930436O19Rik Dctd 5930422O12Rik Gm6756 Nts Marf1 C030015D19Rik 4930579G24Rik 2310067E19Rik D14Ertd725e Fgl1 Taf15 Exosc9 AU021025 Apoa2 Zfp263 2810405F15Rik Meg3 5730458M16Rik Gm5859 5930430O07Rik AI314760 Mn1 Creb5 Nxph2
Cttnbp2 E230008O15Rik Gpr137c

Study: GSE35366
